# B4galnt2 OE mouse GSE7863 sample 1717

Organism: Mus musculus
Source: Enrichr library Gene Perturbations from GEO
Set type: genes differentially expressed after knockdown, knockout, mutation or overexpression of the named gene
Resource: http://www.ncbi.nlm.nih.gov/geo/

Up-regulated or higher (329):
Ski, Cox6a2, 2310022A10Rik, Myl2, Camk2b, Nfe2l1, Mxra7, Slc44a2, Lsm14b, Ank, Mylk4, Eif1, Ifitm3, Scn4b, Egr1, Ctbp1, Smyd2, LOC100504128, Scamp2, Hba-a2, Pdk4, Rtn2, Myom1, Atp1a2, Cnst,
Adrm1, Prkaca, Pfn2, Map7d1, Ldb3, Lrp4, Hspb1, Smim1, Synpo2l, Smtnl2, Hnrnpa0, Lrrc8a, Myog, Gatad2a, Pkm, Ckap4, Tnnt3, Tmem181b-ps, Ets2, Fbxl17, Col4a1, Ndufs2, Slc2a4, Usp2, Serpinf1,
Tubb5, Trp53inp2, Rab7, Carm1, Mfn2, Myh9, Slc16a3, Calr, Atp5f1b, Gpc4, Acacb, Dusp10, Sparc, Gpam, Phkg1, Rnf111, Hspb6, Ccn2, Pxdn, Alpk3, Kpna6, Neat1, Hadh, Col22a1, Parm1,
Ank2, Trappc10, Mtus1, Eno1b, Mbd6, Zscan25, Prg4, Gstp1, Atp5mc3, Myh2, Phka1, Des, Ndrg2, Ywhae, Sypl2, Wdr7, Chchd10, Pygo2, Bcl6, Col1a2, Cisd3, Eef1a2, Aco2, Pygm, Angptl7,
Ubc, Otud1, Hk2, Psmc4, Atp5f1a, Ttyh2, Dbp, Mknk2, Myot, Tstd2, Gm16374, Cd81, Kmt2d, Col4a2, Hsp90ab1, Gadd45g, Pip4p2, Kctd6, Mmachc, Scamp3, Brd4, Tmbim6, Cox15, Padi2, Dysf,
Nipsnap2, Sgk1, B4galnt2, Daglb, Pacsin2, Sephs2, Col5a1, Atp2a2, Ampd1, Gsn, Rai2, Pgam2, Ube4b, Kdm6b, Rnf44, Txnip, Pdk2, Morc4, Mtfp1, Cryab, Mid1ip1, Anapc5, Tpm2, Pbxip1, Lmtk2,
Shisa2, Atp5f1d, Phlpp1, Ctif, Ehbp1l1, Thbs4, Sppl3, Eif5a, AI426330, Rnf187, Actn2, Gpd2, Lpin1, Fxyd1, Prr13, Map4, Hoxd9, Clstn1, Mybpc1, Tecr, Rnf40, Six1, Rabgef1, Myadm, Myh7,
Idh3a, R3hdm2, Tnnt1, Cdk2ap1, Epas1, 4930429F24Rik, Lbx1, Atp1b1, Tbx15, Slc25a20, Vcp, Antxr1, Mief2, Med13l, Snrpb, Slc2a1, Bgn, Mpz, Mmp2, Ybx3, Tapbp, Cpxm2, Vcl, Noa1, Cs,
GM19586, Pltp, Clu, Mss51, Tomm34, H19, Xirp1, Abcc9, Glul, Twnk, Lmna, Spats2, Pgm5, Ctf1, Lamc1, Phb2, Mcu, Myh4, Coq8a, Slc6a9, Acta1, Vasp, Selenow, Bag6, Jup,
Casq1, Parp12, Sqstm1, Dag1, Actn3, Fat1, Ythdf1, Slc37a4, Lrrc47, Maz, Mrfap1, Vim, Ndufv1, Tcap, Adss1, Ehd4, Uba1, Mypn, Mdh2, Rapgef1, Ptp4a3, Ubqln4, Phyh, Serpine2, Shisa4,
Aldoa, Myh1, Ttn, Cln6, Mn1, Col6a3, Bhlhe40, Psap, Csnk2b, Mybpc2, Prex1, 9530086O07Rik, Pdzd2, Ndufs7, Thbd, Rapgef2, Ryr1, Ppm1l, G3bp1, Wbp11, Ckm, Gpi1, Gpc1, Vdac2, Ogdh,
Crebbp, Repin1, Smg7, Klf10, Ywhag, Srl, Midn, Osbp, Vdac1, Man1c1, Akap12, Prkag3, Hars1, Myl3, Pmp22, Supt6, Pfkm, Igfbp5, Fmod, Dab2ip, Nfyc, Mical3, Ncdn, Col3a1, Col6a2,
Pcolce, Sfxn3, Myom2, Gapdh, Col6a1, Atp2a1, Bcl6b, Actc1, Cyc1, Fam131a, Jarid2, Nrap, Gm10401, Col1a1, Rere, Cited2, Alkbh5, Furin, Unc45b, Ky, Srsf5, Cbx6, 1110002E22Rik, Larp1, Upf1,
Sec16a, Slfn4, Apold1, Nudt3

Down-regulated or lower (271):
1200015M12Rik, 2310040G24Rik, 2700079J08Rik, 5031426D15Rik, 5830411K21RIK, A130040M12Rik, A430102J17Rik, Aamdc, Abracl, Ackr3, Acot13, Acyp2, Adipoq, Aimp1, Anxa1, Anxa3, Apoo, Arl5a, Arpc3, Asah1, Asnsd1, Atp5f1e, Atp5me, Atp5mf, Atp5mj,
Atp5mk, Atp5pb, Atp5pd, Atp5pf, Atp6v0e, Bud31, Calm2, Capza2, Ccl6, Ccl8, Ccnl1, Cd163, Cetn2, Cfd, Chchd1, Chchd2, Clec4a2, Clec4d, Clec7a, Clk1, Clk4, Commd1, Cops2, Cops9, Cox6c,
Cox7a2, Cox7a2l, Coxfa4, Csde1, Csrp3, Cst3, Cstb, Cxcl2, Cyp2e1, Dbi, Dcn, Ddx3y, Dnajc15, E430024C06RIK, Eif3e, Eif3k, Emc2, Erdr1x, Ero1a, F13a1, Fabp4, Fabp5, Fcgr3, Fkbp3, Ftl1,
Gabarap, Gas5, Cycs, Gm10221, Gm10268, Gm10269, Gm10335, Gm10709, Gm12191, Gm12508, Gm5526, Gm5805, Gm6402, Gm6788, Gm8225, Gpbp1, Gpx8, Gstm5, Hddc2, Hint1, Hp, Hspe1, Ifi202b, Ifi27l2a, Immp1l,
Lgals1, Lilrb4a, LOC100045866, LOC100048552, LOC100048884, LOC100504949, LOC630855, Luc7l3, Ly86, Lyz1, Lyz2, Med21, Micos10, Micu2, Mlf1, Mmp12, Mrc1, Mrpl32, Mrps18c, Mrps33, Mtln, Mup10, Mup2, Mup7, Mustn1,
Myl4, Myl6, Naa20, Naca, Ndufa1, Ndufa13, Ndufa2, Ndufa5, Ndufa6, Ndufb11, Ndufb2, Ndufb4, Ndufc1, Ndufc2, Ndufs6, Ndufv2, Nedd8, Nme2, Npm1, Nsa2, Ogn, Oip5os1, Osbpl8, Ostm1, Paip2,
Pdcd5, Pfdn1, Pfdn5, Plaat3, Plin2, Pomp, Postn, Ppia, Prdx1, Prelid3b, Psma2, Psma4, Psmb6, Psmc6, Ptma, Pttg1, Retnla, Rnase4, Rnf7, Rpl11, Rpl12, Rpl13a, Rpl14, Rpl14-ps1, Rpl17,
Rpl17-ps10, Rpl18a, Rpl19, Rpl21, Rpl22, Rpl22l1, Rpl23, Rpl23a, Rpl26, Rpl27a, Rpl3, Rpl31-ps12, Rpl31-ps17, Rpl32, Rpl34, Rpl35, Rpl35a, Rpl36, Rpl36al, Rpl36a, Rpl37a, Rpl38, Rpl41, Rpl6, Rpl7, Rpl9,
Rplp1, Rps10, Rps14, Rps17, Rps18-ps6, Rps19, Rps21, Rps23, Rps24, Rps27a, Rps27l, Rps27rt, Rps29, Rps3, Rps3a1, Rps5, Rps7, Rps8, Rtraf, S100a10, S100a11, S100a4, S100a8, S100a9, Sar1b,
Cd36, Scd1, Sdhaf4, Sdhb, Sec61g, Selenop, Sem1, Serpinb6a, Spp1, Slc30a4, Slirp, Smim15, Smim26, Smpdl3a, Snhg6, Snrnp27, Snrpg, Srgn, Srp14, Srp19, Srp54a, Srp9, Ss18l2, Sub1, Taf13,
Tasor, Tbca, Tceal9, Tes3-ps, Timm23, Timm8b, Tma7, Tmem126a, Tmod4, Tmsb4x, Tmx1, Tspan8, Txndc17, Tyrobp, Uqcc5, Uqcrb, Uqcrh, Wfdc17, Yod1, Zbtb6

Study: GSE7863
